Gene list: Oxaliplatin_COLO 205
Species: Homo sapiens
Database: Harmonizome dataset Tahoe Therapeutics Tahoe 100M Perturbation Atlas
Description: Oxaliplatin perturbation in COLO 205 cell line (Tahoe Therapeutics)
Set type: drug perturbation
Association: gene-drug perturbation associations by differential expression of gene following drug perturbation
Measurement: gene expression by RNA-seq

Increased expression (100):
SMAD3, LMO7, LRCH1, RNF213, AKAP13, SPTBN1, B2M, MYH9, B4GALT5, LCN2, C6orf132, EXT1, SHB, SRRM2, SIPA1L2, SLC2A1, HLA-B, DNAJC15, BCL2L1, NFAT5, ARGLU1, LOC112694756, ITGA2, MYO5B, FAT1,
MLPH, EEF2, RUNX1, MPRIP, EPHB2, ETV6, MGAT5, APP, ASPH, YAP1, DST, MACF1, MAN1A1, HIVEP2, MSI2, IFNGR1, MAP7, HKDC1, KRT8, TNFRSF21, CTBP2, ADAR, NIBAN2, ABHD2, ARHGAP5,
HUWE1, MYO10, TCF7L2, NFKBIZ, MAP4K4, KYNU, DIAPH1, MAP3K5, NONO, ACTG1, ITGA3, APOL1, OAS1, ACTN4, NCOR2, PDZD8, ATP11A, STK24, APOL2, MACC1, SEPTIN9, HLA-A, PADI1, DSPP, CTNND1,
DUSP16, TXNRD1, KRT18, CEMIP, HLA-C, TJP1, YWHAZ, GCLC, MYO1E, TRERF1, TSC22D1, ARHGEF12, SLK, DIP2B, SOX9, PACSIN2, SFTPA2, LPP, CALR, SPINT1, SH3PXD2A, VEGFA, LDHA, DNM2, PABPC1

Decreased expression (100):
- NPSR1 (neuropeptide S receptor 1)
- TPT1 (tumor protein, translationally-controlled 1)
- INTS6 (integrator complex subunit 6)
- SCD (stearoyl-CoA desaturase)
- ZMYND8 (zinc finger MYND-type containing 8)
- STAT1 (signal transducer and activator of transcription 1)
- SQSTM1 (sequestosome 1)
- EGLN3 (egl-9 family hypoxia inducible factor 3)
- XAF1 (XIAP associated factor 1)
- PLSCR2 (phospholipid scramblase 2)
- GMDS (GDP-mannose 4,6-dehydratase)
- PHF3 (PHD finger protein 3)
- PLSCR1 (phospholipid scramblase 1)
- ZSWIM6 (zinc finger SWIM-type containing 6)
- PARP14 (poly(ADP-ribose) polymerase family member 14)
- ZBTB20 (zinc finger and BTB domain containing 20)
- NDRG1 (N-myc downstream regulated 1)
- H1-0 (H1.0 linker histone)
- TXNIP (thioredoxin interacting protein)
- GBE1 (1,4-alpha-glucan branching enzyme 1)
- BTBD9 (BTB domain containing 9)
- MBD5 (methyl-CpG binding domain protein 5)
- PATJ (PATJ crumbs cell polarity complex component)
- AHI1 (Abelson helper integration site 1)
- GAPDH (glyceraldehyde-3-phosphate dehydrogenase)
- NAALADL2 (N-acetylated alpha-linked acidic dipeptidase like 2)
- CSTPP1 (centriolar satellite-associated tubulin polyglutamylase complex regulator 1)
- SSH2 (slingshot protein phosphatase 2)
- SP100 (SP100 nuclear body protein)
- SYNE2 (spectrin repeat containing nuclear envelope protein 2)
- MBNL2 (muscleblind like splicing regulator 2)
- CYP3A5 (cytochrome P450 family 3 subfamily A member 5)
- MAML2 (mastermind like transcriptional coactivator 2)
- RIGI (RNA sensor RIG-I)
- MUC20 (mucin 20, cell surface associated)
- ZMYM2 (zinc finger MYM-type containing 2)
- ARHGEF38 (Rho guanine nucleotide exchange factor 38)
- FBXO39 (F-box protein 39)
- PRKCA (protein kinase C alpha)
- FOS (Fos proto-oncogene, AP-1 transcription factor subunit)
- PPARGC1A (PPARG coactivator 1 alpha)
- CCDC146 (coiled-coil domain containing 146)
- LCORL (ligand dependent nuclear receptor corepressor like)
- HSPA5 (heat shock protein family A (Hsp70) member 5)
- SPDYA (speedy/RINGO cell cycle regulator family member A)
- ARL6IP1 (ARL6 interacting reticulophagy regulator 1)
- GRIN2B (glutamate ionotropic receptor NMDA type subunit 2B)
- IRF1 (interferon regulatory factor 1)
- POF1B (POF1B actin binding protein)
- VOPP1 (VOPP1 WW domain binding protein)
- DIAPH3 (diaphanous related formin 3)
- OAS2 (2'-5'-oligoadenylate synthetase 2)
- NCOA7 (nuclear receptor coactivator 7)
- ERO1A (endoplasmic reticulum oxidoreductase 1 alpha)
- ANKHD1 (ankyrin repeat and KH domain containing 1)
- RAD51B (RAD51 paralog B)
- STS (steroid sulfatase)
- SDCBP2 (syndecan binding protein 2)
- PCK1 (phosphoenolpyruvate carboxykinase 1)
- AP3B1 (adaptor related protein complex 3 subunit beta 1)
- TFRC (transferrin receptor)
- HMGCS1 (3-hydroxy-3-methylglutaryl-CoA synthase 1)
- TAS2R14 (taste 2 receptor member 14)
- EGR1 (early growth response 1)
- SLC16A3 (solute carrier family 16 member 3)
- PRELID2 (PRELI domain containing 2)
- AHNAK (AHNAK nucleoprotein)
- DDX60 (DExD/H-box helicase 60)
- SBF2 (SET binding factor 2)
- GOLGB1 (golgin B1)
- ADIPOR2 (adiponectin receptor 2)
- SEC31A (SEC31 homolog A, COPII component)
- NR6A1 (nuclear receptor subfamily 6 group A member 1)
- LYZ (lysozyme)
- AGAP1 (ArfGAP with GTPase domain, ankyrin repeat and PH domain 1)
- BABAM2 (BRISC and BRCA1 A complex member 2)
- WSB1 (WD repeat and SOCS box containing 1)
- UGDH (UDP-glucose 6-dehydrogenase)
- EZR (ezrin)
- DIS3 (DIS3 exosome endoribonuclease and 3'-5' exoribonuclease)
- RAB1A (RAB1A, member RAS oncogene family)
- WNT2B (Wnt family member 2B)
- ARHGAP26 (Rho GTPase activating protein 26)
- RTN3 (reticulon 3)
- ATP1B1 (ATPase Na+/K+ transporting subunit beta 1)
- CATSPERB (catsper channel auxiliary subunit beta)
- KDM4C (lysine demethylase 4C)
- N4BP2L2 (NEDD4 binding protein 2 like 2)
- NABP1 (nucleic acid binding protein 1)
- VPS13B (vacuolar protein sorting 13 homolog B)
- DYNC2I1 (dynein 2 intermediate chain 1)
- RFC3 (replication factor C subunit 3)
- SCAPER (S-phase cyclin A associated protein in the ER)
- ITPKC (inositol-trisphosphate 3-kinase C)
- RSAD2 (radical S-adenosyl methionine domain containing 2)
- PLCH1 (phospholipase C eta 1)
- SLC44A1 (solute carrier family 44 member 1)
- NBEAL1 (neurobeachin like 1)
- KIF16B (kinesin family member 16B)
- STK39 (serine/threonine kinase 39)
